# CHEMBL569227

Organism: Homo sapiens
Source: Enrichr library Proteomics Drug Atlas 2023
Set type: proteins whose abundance changes after treatment with a compound
Resource: https://www.nature.com/articles/s41587-022-01539-0

Up-regulated or higher (148):
ANKRD10, ANKRD39, ANTXR2, APBB1, ARSB, ATG101, ATP5PB, ATXN7L3, BTF3, CASKIN1, CCDC102A, CDC25A, CENPK, CFAP57, CIAO1, CLN3, CNN3, CTBP1, CTTN, CYLD, DDTL, DIPK1B, DKK1, DNAAF3, DOCK11,
ECI1, EIF2B4, EIF4A1, EIF5A2, ELF4, ENOPH1, ERGIC2, F3, FAM13A, FANCM, FASTK, FEN1, FKBP1A, FKBP2, FKBP4, FLYWCH2, FUBP1, FUNDC1, GLI4, GLS, GLTP, GSKIP, HEXIM1, HIPK1, HNRNPA2B1,
HNRNPK, ITSN1, JUNB, KLHDC8B, KLHL23, KRTCAP3, LATS2, LMF1, LRP6, LRRC41, LRRC46, LSR, MAFF, MANEAL, MAT1A, MCEE, MED30, MOSPD3, MPHOSPH6, MRPS18C, MRPS35, MTFMT, NACC1, NDUFAB1, NET1,
NF1, NIPSNAP1, NKX2-8, NPTXR, NQO1, PDLIM5, PEX1, PGAM1, PIP, PIP5K1C, PLA2G6, PLXNB1, POP4, POTEI, PRDX4, PRR3, PSMB1, RAB4A, RAP1B, RBM4B, RBX1, RMI2, RNF126, RPA2, RPL14,
RPL3, RPS15, RPS21, RPS3, RRAGC, RTL6, RUVBL2, SEPTIN5, SERBP1, SET, SGMS2, SLC39A4, SLC4A3, SLF1, SLX4IP, SMIM26, SMPD2, SNX17, SPCS1, STRN, SYDE1, TACO1, TCP1, TIPE1, TMEM201,
TMEM260, TMPO, TOR4A, TRIM44, TRIP6, U2AF2, UCK1, USPL1, VDR, VIM, WNT10B, XBP1, YAE1, YBX3, YIF1B, ZBED8L, ZNF440, ZNF496, ZNF616, ZNF655, ZNF692, ZNF777, ZRANB1

Down-regulated or lower (145):
- GRK3 (G protein-coupled receptor kinase 3)
- C1QTNF3 (C1q and TNF related 3)
- HSH2D (hematopoietic SH2 domain containing)
- TOB2 (transducer of ERBB2, 2)
- ACSL6 (acyl-CoA synthetase long chain family member 6)
- CKM (creatine kinase, M-type)
- KDELR1 (KDEL endoplasmic reticulum protein retention receptor 1)
- TMEM68 (transmembrane protein 68)
- IGSF8 (immunoglobulin superfamily member 8)
- SLC38A9 (solute carrier family 38 member 9)
- PRKD3 (protein kinase D3)
- LAGE3 (L antigen family member 3)
- ZNF697 (zinc finger protein 697)
- HBA1 (hemoglobin subunit alpha 1)
- RBPJL (recombination signal binding protein for immunoglobulin kappa J region like)
- ST7 (suppression of tumorigenicity 7)
- ANKRD26 (ankyrin repeat domain 26)
- TRMT2B (tRNA methyltransferase 2B)
- RNF111 (ring finger protein 111)
- COL13A1 (collagen type XIII alpha 1 chain)
- ABCC9 (ATP binding cassette subfamily C member 9)
- PPP1R13B (protein phosphatase 1 regulatory subunit 13B)
- PLAU (plasminogen activator, urokinase)
- NOLC1 (nucleolar and coiled-body phosphoprotein 1)
- BSDC1 (BSD domain containing 1)
- ZBTB47 (zinc finger and BTB domain containing 47)
- SUPT7L (SPT7 like, STAGA complex subunit gamma)
- FBRSL1 (fibrosin like 1)
- PURB (purine rich element binding protein B)
- CPEB3 (cytoplasmic polyadenylation element binding protein 3)
- GPSM2 (G protein signaling modulator 2)
- GPATCH3 (G-patch domain containing 3)
- PXDN (peroxidasin)
- DRC4 (dynein regulatory complex subunit 4)
- TINAGL1 (tubulointerstitial nephritis antigen like 1)
- ABLIM2 (actin binding LIM protein family member 2)
- CLIP4 (CAP-Gly domain containing linker protein family member 4)
- HPD (4-hydroxyphenylpyruvate dioxygenase)
- TMEM181 (transmembrane protein 181)
- ABCC10 (ATP binding cassette subfamily C member 10)
- ERGIC3 (ERGIC and golgi 3)
- H1-0 (H1.0 linker histone)
- GIN1 (gypsy retrotransposon integrase 1)
- SAYSD1 (SAYSVFN motif domain containing 1)
- PPP1R2B (PPP1R2 family member B)
- CACNA1E (calcium voltage-gated channel subunit alpha1 E)
- WDR19 (WD repeat domain 19)
- OSBPL7 (oxysterol binding protein like 7)
- R3HDM4 (R3H domain containing 4)
- NEIL1 (nei like DNA glycosylase 1)
- FRK (fyn related Src family tyrosine kinase)
- RNASE4 (ribonuclease A family member 4)
- ATG10 (autophagy related 10)
- ZNF236 (zinc finger protein 236)
- REPS2 (RALBP1 associated Eps domain containing 2)
- FAM8A1 (family with sequence similarity 8 member A1)
- TM2D3 (TM2 domain containing 3)
- UBE2Q2 (ubiquitin conjugating enzyme E2 Q2)
- KLK6 (kallikrein related peptidase 6)
- POLR2I (RNA polymerase II subunit I)
- ARAP2 (ArfGAP with RhoGAP domain, ankyrin repeat and PH domain 2)
- CYP24A1 (cytochrome P450 family 24 subfamily A member 1)
- RNF7 (ring finger protein 7)
- ARL4C (ARF like GTPase 4C)
- HIF1A (hypoxia inducible factor 1 subunit alpha)
- PRDM16 (PR/SET domain 16)
- KDM6B (lysine demethylase 6B)
- JUN (Jun proto-oncogene, AP-1 transcription factor subunit)
- VAMP8 (vesicle associated membrane protein 8)
- IGFN1 (immunoglobulin like and fibronectin type III domain containing 1)
- GDF15 (growth differentiation factor 15)
- BAIAP3 (BAI1 associated protein 3)
- STARD3NL (STARD3 N-terminal like)
- ABCB1 (ATP binding cassette subfamily B member 1)
- DCHS1 (dachsous cadherin-related 1)
- F2 (coagulation factor II, thrombin)
- PTPRD (protein tyrosine phosphatase receptor type D)
- PRG4 (proteoglycan 4)
- ICAM5 (intercellular adhesion molecule 5)
- ZC3HAV1 (zinc finger CCCH-type containing, antiviral 1)
- CASTOR2 (cytosolic arginine sensor for mTORC1 subunit 2)
- NEU1 (neuraminidase 1)
- TPM1 (tropomyosin 1)
- MCFD2 (multiple coagulation factor deficiency 2, ER cargo receptor complex subunit)
- ATP7A (ATPase copper transporting alpha)
- APLP2 (amyloid beta precursor like protein 2)
- PRKCG (protein kinase C gamma)
- FBXO44 (F-box protein 44)
- PML (PML nuclear body scaffold)
- CD55 (CD55 molecule (Cromer blood group))
- SLC38A12 (solute carrier family 38 member 12)
- FAM110A (family with sequence similarity 110 member A)
- ZC3H6 (zinc finger CCCH-type containing 6)
- B9D1 (B9 domain containing 1)
- IL10RB (interleukin 10 receptor subunit beta)
- SCNN1A (sodium channel epithelial 1 subunit alpha)
- TRIM2 (tripartite motif containing 2)
- RAD23A (RAD23 nucleotide excision repair protein A)
- MTFP1 (mitochondrial fission process 1)
- YBX3 (Y-box binding protein 3)
- CMC1 (C-X9-C motif containing 1)
- EPDR1 (ependymin related 1)
- NDFIP2 (Nedd4 family interacting protein 2)
- ABHD18 (abhydrolase domain containing 18)
- LASP1 (LIM and SH3 protein 1)
- PRIMPOL (primase and DNA directed polymerase)
- SNAP91 (synaptosome associated protein 91)
- MGMT (O-6-methylguanine-DNA methyltransferase)
- MERTK (MER proto-oncogene, tyrosine kinase)
- OPA3 (outer mitochondrial membrane lipid metabolism regulator OPA3)
- EPM2AIP1 (EPM2A interacting protein 1)
- ATMIN (ATM interactor)
- NKAPD1 (NKAP domain containing 1)
- SLC67A1 (solute carrier family 67 member 1)
- PWWP3A (PWWP domain containing 3A, DNA repair factor)
- LAPTM4A (lysosomal protein transmembrane 4 alpha)
- SCRN3 (secernin 3)
- DCLK2 (doublecortin like kinase 2)
- FBXO41 (F-box protein 41)
- ATF6B (activating transcription factor 6 beta)
- RBCK1 (RANBP2-type and C3HC4-type zinc finger containing 1)
- VEZF1 (vascular endothelial zinc finger 1)
- ABTB2 (ankyrin repeat and BTB domain containing 2)
- HAX1 (HCLS1 associated protein X-1)
- PLAUR (plasminogen activator, urokinase receptor)
- CRELD1 (CRELD disulfide isomerase 1)
- LTBR (lymphotoxin beta receptor)
- ACE (angiotensin I converting enzyme)
- IGFBP6 (insulin like growth factor binding protein 6)
- MRPL50 (mitochondrial ribosomal protein L50)
- KLK7 (kallikrein related peptidase 7)
- BFAR (bifunctional apoptosis regulator)
- REEP5 (receptor accessory protein 5)
- SLC66A2 (solute carrier family 66 member 2)
- ABHD2 (abhydrolase domain containing 2, acylglycerol lipase)
- JARID2 (jumonji and AT-rich interaction domain containing 2)
- BTG3 (BTG anti-proliferation factor 3)
- TSPAN15 (tetraspanin 15)
- ZSCAN31 (zinc finger and SCAN domain containing 31)
- POLK (DNA polymerase kappa)
- NRP1 (neuropilin 1)
- PSAP (prosaposin)
- PPP1R35 (protein phosphatase 1 regulatory subunit 35)
- ASAP3 (ArfGAP with SH3 domain, ankyrin repeat and PH domain 3)
- ATP7B (ATPase copper transporting beta)
